Organism: Homo sapiens
Source: Harmonizome dataset Tahoe Therapeutics Tahoe 100M Perturbation Atlas
Set type: drug perturbation
Association: gene-drug perturbation associations by differential expression of gene following drug perturbation
Measurement: gene expression by RNA-seq

Increased expression (100):
- DCBLD2 (discoidin, CUB and LCCL domain containing 2)
- MT2A (metallothionein 2A)
- FBN1 (fibrillin 1)
- GAPDH (glyceraldehyde-3-phosphate dehydrogenase)
- CD44 (CD44 molecule (IN blood group))
- B2M (beta-2-microglobulin)
- FNDC3B (fibronectin type III domain containing 3B)
- STC1 (stanniocalcin 1)
- COL1A2 (collagen type I alpha 2 chain)
- FTH1 (ferritin heavy chain 1)
- DPYSL3 (dihydropyrimidinase like 3)
- NHS (NHS actin remodeling regulator)
- PSD3 (pleckstrin and Sec7 domain containing 3)
- MYADM (myeloid associated differentiation marker)
- SBF2 (SET binding factor 2)
- SPARC (secreted protein acidic and cysteine rich)
- MT1X (metallothionein 1X)
- ITGA2 (integrin subunit alpha 2)
- UBC (ubiquitin C)
- SOD2 (superoxide dismutase 2)
- PHLDA1 (pleckstrin homology like domain family A member 1)
- GPC6 (glypican 6)
- MB21D2 (Mab-21 domain containing 2)
- TMSB10 (thymosin beta 10)
- CLU (clusterin)
- IFITM3 (interferon induced transmembrane protein 3)
- OGA (O-GlcNAcase)
- COL3A1 (collagen type III alpha 1 chain)
- LDHA (lactate dehydrogenase A)
- RNF145 (ring finger protein 145)
- SDC4 (syndecan 4)
- ATP13A3 (ATPase 13A3)
- WWTR1 (WW domain containing transcription regulator 1)
- HSP90AB1 (heat shock protein 90 alpha family class B member 1)
- OPTN (optineurin)
- ZBTB20 (zinc finger and BTB domain containing 20)
- KIFAP3 (kinesin associated protein 3)
- NAP1L1 (nucleosome assembly protein 1 like 1)
- TXNIP (thioredoxin interacting protein)
- RBM25 (RNA binding motif protein 25)
- PGK1 (phosphoglycerate kinase 1)
- ARL15 (ARF like GTPase 15)
- NUCKS1 (nuclear casein kinase and cyclin dependent kinase substrate 1)
- NFKBIZ (NFKB inhibitor zeta)
- CD99 (CD99 molecule (Xg blood group))
- POLR2A (RNA polymerase II subunit A)
- S100A10 (S100 calcium binding protein A10)
- ITGB1 (integrin subunit beta 1)
- TNIP1 (TNFAIP3 interacting protein 1)
- GLS2 (glutaminase 2)
- RSAD2 (radical S-adenosyl methionine domain containing 2)
- TAGLN2 (transgelin 2)
- RTN4 (reticulon 4)
- IFI6 (interferon alpha inducible protein 6)
- KLF7 (KLF transcription factor 7)
- ARRDC3 (arrestin domain containing 3)
- LY6E (lymphocyte antigen 6 family member E)
- C1GALT1 (core 1 synthase, glycoprotein-N-acetylgalactosamine 3-beta-galactosyltransferase 1)
- PABPC1 (poly(A) binding protein cytoplasmic 1)
- NFE2L1 (NFE2 like bZIP transcription factor 1)
- EGR1 (early growth response 1)
- PPFIBP1 (PPFIB scaffold protein 1)
- TAPBP (TAP binding protein)
- TOP2A (DNA topoisomerase II alpha)
- C1D (C1D nuclear receptor corepressor)
- SLC22A23 (solute carrier family 22 member 23)
- STAT1 (signal transducer and activator of transcription 1)
- PRKD3 (protein kinase D3)
- IQGAP1 (IQ motif containing GTPase activating protein 1)
- MAP3K2 (mitogen-activated protein kinase kinase kinase 2)
- TMOD1 (tropomodulin 1)
- PFN1 (profilin 1)
- EIF2AK2 (eukaryotic translation initiation factor 2 alpha kinase 2)
- SOX9 (SRY-box transcription factor 9)
- TDRD7 (tudor domain containing 7)
- ADAM19 (ADAM metallopeptidase domain 19)
- SMIM44 (small integral membrane protein 44)
- WTAP (WT1 associated protein)
- ARL4C (ARF like GTPase 4C)
- ZEB2 (zinc finger E-box binding homeobox 2)
- SERPINE1 (serpin family E member 1)
- PML (PML nuclear body scaffold)
- GNGT1 (G protein subunit gamma transducin 1)
- HLA-B (major histocompatibility complex, class I, B)
- FRMD5 (FERM domain containing 5)
- NFAT5 (nuclear factor of activated T cells 5)
- PLAUR (plasminogen activator, urokinase receptor)
- ADAM17 (ADAM metallopeptidase domain 17)
- CD46 (CD46 molecule)
- YWHAQ (tyrosine 3-monooxygenase/tryptophan 5-monooxygenase activation protein theta)
- PLAT (plasminogen activator, tissue type)
- LUC7L3 (LUC7 like 3 pre-mRNA splicing factor)
- ZNF292 (zinc finger protein 292)
- RHOBTB3 (Rho related BTB domain containing 3)
- EIF1 (eukaryotic translation initiation factor 1)
- LOX (lysyl oxidase)
- DAB2 (DAB adaptor protein 2)
- SNX9 (sorting nexin 9)
- ERO1A (endoplasmic reticulum oxidoreductase 1 alpha)
- TRIM56 (tripartite motif containing 56)

Decreased expression (100):
- CDH13 (cadherin 13)
- IGFBP3 (insulin like growth factor binding protein 3)
- ADAMTS6 (ADAM metallopeptidase with thrombospondin type 1 motif 6)
- COL5A1 (collagen type V alpha 1 chain)
- KCNQ5 (potassium voltage-gated channel subfamily Q member 5)
- TRIO (trio Rho guanine nucleotide exchange factor)
- SLC39A11 (solute carrier family 39 member 11)
- ABI3BP (ABI family member 3 binding protein)
- AHNAK (AHNAK nucleoprotein)
- EGFR (epidermal growth factor receptor)
- PBX3 (PBX homeobox 3)
- CACNA2D3 (calcium voltage-gated channel auxiliary subunit alpha2delta 3)
- ZC3HAV1 (zinc finger CCCH-type containing, antiviral 1)
- MSI2 (musashi RNA binding protein 2)
- FN1 (fibronectin 1)
- EFNA5 (ephrin A5)
- HSPA5 (heat shock protein family A (Hsp70) member 5)
- SEMA5A (semaphorin 5A)
- CCND1 (cyclin D1)
- MACF1 (microtubule actin crosslinking factor 1)
- RPS6KA2 (ribosomal protein S6 kinase A2)
- RABGEF1 (RAB guanine nucleotide exchange factor 1)
- CUX1 (cut like homeobox 1)
- KCNMA1 (potassium calcium-activated channel subfamily M alpha 1)
- DGKG (diacylglycerol kinase gamma)
- CANX (calnexin)
- GBE1 (1,4-alpha-glucan branching enzyme 1)
- FLT1 (fms related receptor tyrosine kinase 1)
- RIGI (RNA sensor RIG-I)
- MAP4K4 (mitogen-activated protein kinase kinase kinase kinase 4)
- PTMA (prothymosin alpha)
- ANKRD11 (ankyrin repeat domain 11)
- IFIT2 (interferon induced protein with tetratricopeptide repeats 2)
- NAV1 (neuron navigator 1)
- FSTL1 (follistatin like 1)
- PRKAG2 (protein kinase AMP-activated non-catalytic subunit gamma 2)
- PODXL (podocalyxin like)
- ABL2 (ABL proto-oncogene 2, non-receptor tyrosine kinase)
- ADARB1 (adenosine deaminase RNA specific B1)
- INTS6 (integrator complex subunit 6)
- DIP2C (DIP2 acetate--CoA ligase C (putative))
- ABCA1 (ATP binding cassette subfamily A member 1)
- SIPA1L3 (signal induced proliferation associated 1 like 3)
- HSP90B1 (heat shock protein 90 beta family member 1)
- SORBS2 (sorbin and SH3 domain containing 2)
- P4HB (prolyl 4-hydroxylase subunit beta)
- TENM3 (teneurin transmembrane protein 3)
- AGAP1 (ArfGAP with GTPase domain, ankyrin repeat and PH domain 1)
- PLXNA2 (plexin A2)
- ASPH (aspartate beta-hydroxylase)
- AUTS2 (activator of transcription and developmental regulator AUTS2)
- TPM4 (tropomyosin 4)
- CYTH3 (cytohesin 3)
- ASCC3 (activating signal cointegrator 1 complex subunit 3)
- CAVIN1 (caveolae associated protein 1)
- TNS3 (tensin 3)
- RPS6KC1 (ribosomal protein S6 kinase C1)
- MAPKAP1 (MAPK associated protein 1)
- MCL1 (MCL1 apoptosis regulator, BCL2 family member)
- HS3ST3A1 (heparan sulfate-glucosamine 3-sulfotransferase 3A1)
- CALR (calreticulin)
- KDM4B (lysine demethylase 4B)
- IL7R (interleukin 7 receptor)
- HNRNPA2B1 (heterogeneous nuclear ribonucleoprotein A2/B1)
- LMNA (lamin A/C)
- IGFN1 (immunoglobulin like and fibronectin type III domain containing 1)
- XKR6 (XK related 6)
- IARS1 (isoleucyl-tRNA synthetase 1)
- MDM2 (MDM2 proto-oncogene)
- SDCCAG8 (SHH signaling and ciliogenesis regulator SDCCAG8)
- FMN2 (formin 2)
- BRIP1 (BRCA1 interacting DNA helicase 1)
- ARHGEF10 (Rho guanine nucleotide exchange factor 10)
- RPL35A (ribosomal protein L35a)
- PDE10A (phosphodiesterase 10A)
- ACTG1 (actin gamma 1)
- ALCAM (activated leukocyte cell adhesion molecule)
- DCLK2 (doublecortin like kinase 2)
- PDE4D (phosphodiesterase 4D)
- ANKRD30B (ankyrin repeat domain 30B)
- EXT1 (exostosin glycosyltransferase 1)
- IGF2BP2 (insulin like growth factor 2 mRNA binding protein 2)
- ADAM32 (ADAM metallopeptidase domain 32)
- DENND1A (DENN domain containing 1A)
- FRMD4A (FERM domain containing 4A)
- MRPS6 (mitochondrial ribosomal protein S6)
- PCDH7 (protocadherin 7)
- AHNAK2 (AHNAK nucleoprotein 2)
- KIAA1549L (KIAA1549 like)
- MED13L (mediator complex subunit 13L)
- TOX (thymocyte selection associated high mobility group box)
- KRT81 (keratin 81)
- RPTOR (regulatory associated protein of MTOR complex 1)
- MTCL1 (microtubule crosslinking factor 1)
- SRPK2 (SRSF protein kinase 2)
- AEBP2 (AE binding protein 2)
- SASH1 (SAM and SH3 domain containing 1)
- SYNE1 (spectrin repeat containing nuclear envelope protein 1)
- TTC3 (tetratricopeptide repeat domain 3)
- SLC38A1 (solute carrier family 38 member 1)

Set: Hexylresorcinol_A-172
Hexylresorcinol perturbation in A-172 cell line (Tahoe Therapeutics)
